# Methyldopa-325 mg/kg in Water-Rat-Heart-5d

Organism: Rattus norvegicus
Source: Enrichr library DrugMatrix
Set type: genes differentially expressed in rat or human cells and tissues after a compound
Resource: https://ntp.niehs.nih.gov/drugmatrix/

Up-regulated or higher (266):
Ppm1a, Mbd3, Mrps23, Cxcl12, C10h17orf58, Pfkm, Hspa8, RGD1561181, Lzts2, Clu, Txnip, Selenop, Polr2i, Swi5, Vegfa, Dapk1, Adprhl1, Ankmy2, Lamb2, Fhl1, Adora3, Osbpl9, Rrp7a, Adamtsl4, Idh3g,
Sparcl1, Sik1, Pdk1, Card19, Depp1, Acta2, Ddx6, RT1-Da, Scoc, Faap24, Spink8, Srsf5, Gypc, Col4a5, Psmd3, Tnnt2, C1qa, Cnn1, Tsc22d4, Ccdc47, Eif4a1, Serping1, Prph, Itga8, Hrg,
Atp5mc3, Glod5, Kat2b, Dmac1, Trim63, C20h6orf136, Ackr3, Tns1, Herpud1, Slpi, Akt1, Acsl1, Pabir1, Atp6v0e2, Sox18, Top1, Ccn2, Btg2, Nrbp2, Neurl2, Hdac5, Slc2a4, Popdc2, Psme1, Psmc2,
Ttc1, Ube2g2, Fblim1, Lmod2, Rpl6, Ankrd9, Fth1, Mgat3, Timm23, Plxnb1, Ca3, Lman1, Ppp3r1, Cav1, Tuba1b, Rpl10a, Pttg1ip, Stmp1, Rnf114, Kcnj8, G0s2, Kcnt1, Mdh2, Ddc, Pgap6,
Pnrc2, Rgs5, Egln3, Nnt, Hipk2, Hprt1, Ppp1r3c, Sln, Tln1, Egr1, Brd2, Ghdc, Pkdcc, Ngdn, Got2, Cd36, Smad5, Bsg, Mrps9, Fos, Zeb1, Ibsp, Alox15, Hacd2, Khk,
Tefm, Hipk1, Ivd, Ier2, Klf4, Serf2, Rab29, Tmcc2, Dohh, Myadml2, Kcna2, Irf1, Kmt2b, Nedd4, Hfe, Gem, Penk, Lamp2, Gldc, Akr1b1, Smpd1, Ndufa10l1, Zfp36, Abtb2, Ikzf5,
Araf, Sdhb, Tbc1d2b, Alas2, Decr1, Shank3, Echs1, Irf9, Pcmtd2, Arf5, Mrpl16, Pacsin2, Lamp1, Id1, Fstl1, Mmp2, Lix1l, Cd63, Agrn, Hmga2, Akr1a1, Sars1, Wbp2, Vim, Xirp1,
Vps51, Agpat1, Rnf10, Ccn3, Tsc2, Bag3, LOC120101643, Map2k5, Uqcrc2, Myh11, Rsad2, Rpl10, Cdh13, Bach1, Cnot7, Nek7, Serpinh1, Lrp1, Med1, Osgin1, Ncln, Dsp, Htra3, Flna, RGD1563521,
Ccng1, Rd3l, Hspa4, Dusp2, Mavs, Cyb5a, Acadvl, Ezh1, Pgm2, Adgre5, S100b, Spry1, Chst10, Hand1, Prpsap2, Rps15, Psmd11, Acta1, Popdc1, Cpeb4, Atf3, Ypel3, Tagln, Ptgis, Man1c1,
Jun, Id3, Nlgn2, Pecr, Prdx2, Cops9, Vps29, Retsat, Capn15, Rps17, Acot13, Ckap5, Mfn2, Mrpl42, Gatad2b, Junb, Slc6a8, Ctsd, Cxxc5, Arf4, Lias, Ctsh, Sert1, Smurf2, Zfp36l1,
Eln, Slc25a20, Bzw2, Clic2, Tceal9, Srrm2, Abra, Col4a1, Marchf6, Tacr1, Psma1, Csrp1, Ppp1r18, Mylk3, Isyna1, Ube2b

Down-regulated or lower (334):
Rnasek, Tpm1, Suclg1, Rps3a, G3bp2, Alas1, Txn1, Atp9b, Mmp14, Rpsa, Phospho1, Sesn1, Pgk1, S100a16, Fhl2, Polr2f, Itga7, Cisd1, Amfr, Acads, Bckdhb, Banf1, Arid2, Gnpat, Lsm5,
Tmed10, Dot1l, Atp5pb, Btf3, Slc25a36, Dhrs7c, Dock9, Zfand6, Rps10, Itm2c, Hhatl, Psmc5, Csrp3, Actr10, Babam2, Rtl8a, Tcf4, Rpl32, Ddit4l, Rtn1, Btbd1, Ybx3, Atp5f1c, Cdk11bl1, Resf1,
Paqr6, Ece1, Slc12a7, Nap1l4, Klf9, Pkig, Ccdc141, Pdlim4, Churc1, Acadl, Ddx39a, Plpp7, Cs, Cdc42, Acaa2, Myl3, Psma5, Cul3, Ctnnal1, St3gal6, Anxa5, Fabp4, Tfam, Ndufb5, Fyttd1,
Dynll1, Lgals1, Slc16a1, Ctbp1, Mrps12, Ccz1, Rbm18, Trap1, Mybpc3, Selenof, Kars1, Cops6, Ckm, Uso1, Mrps7, Mpc1, Ppa1, Hypk, Gbe1, Ndufv2, Mrpl18, Hspb7, Samm50, Ltap1, Pdlim1,
Atp1b1, RGD1565157, S100a13, Anp32e, Ppp3ca, Nit2, Hibadh, Mrpl28, Pdk4, Atp5f1a, Rhobtb2, Ifngr1, Ciao2b, Rpl23, Acat1, Dennd5a, Csde1, Agl, Coq3, Pyroxd2, Ran, Mtch2, Eif3h, Rps6, Klc1,
Phb2, Atp5po, Mrps15, Cox6a2, Mxd4, Fam162a, Ndufb8, Vegfb, Ybx1, Wdr83os, Shmt2, Mrps16, Obscn, Tle5, Bag1, Tmem14c, Tfrc, Aifm1, Prkar2a, Psmb7, Vdac2, Emc2, Use1, Vdac3, Pgrmc2,
Mfap5, Ltbp4, Gnb1, Efr3a, Psma4, Rps8, Tmem38a, Doc2g, Snx3, Acadm, Prc1, LOC690109, Actn2, Mlip, Esd, Micos10, Nexn, Postn, Rack1, Tmem65, Bpnt1, Rnps1, Cfl1, Tspan3, Ucp2,
Hspb3, Sptbn1, Eif5, Dyrk2, Cavin2, Stmn1, Kiaa1191, Pgam1, Smim3, Ywhah, Col6a1, Ldha, Irf2bpl, Pcsk6, Lmcd1, Phlda1, Tjp1, Timm10, Jup, Eif2s1, Prr14, Ptpa, Klhl41, Wdr1, Hadhb,
Sorbs2, Casq1, Nfib, Eif5b-ps1, Crat, Usp28, Cycs, Cryab, Bmal1, Hk1, Tmod3, Ndufb7, Wsb2, Prps1, Hadh, Nme2, Col5a1, Pdlim3, Ntmt1, Cav3, Tcp1, Coq7, Cox8b, Nomo1, Dcn,
Clpx, Psma2, Ube2j2, Timm17a, Tbca, Dars1, Zfp330, Cox5a, Akap17a, Mrpl43, Hspe1, Dram2, Dusp3, Fads3, Ldb3, Cisd3, Alkbh3, Sorbs1, Pacc1, Mrpl45, Itgb1, Hopx, Fh, Rps11, Sparc,
Slc25a4, Cpt1b, Nrep, Baiap2, Acox1, Pfdn1, Macrod1, Tnfsf12, Tcp11l2, Slc35f5, Sike1, Gars1, Mims1, Tmem134, Hmgn3, Pitrm1, Selenow, Cox18, LOC685548, Psme4, Calm3, Me3, Ccdc80, Psmd2, Ankrd13c,
Plec, Spop, Rnf7, Hnrnpk, Dlat, Dab2ip, Aqp7, Slc25a3, Rps19, Ndufa3, Pcbp1, Gpc1, Ptpn11, Chpt1, Ola1, Lypla2, Selenoh, Tnni3, Nudt4, Gpcpd1, Rheb, Sdhd, Mfn1, Immt, Mgp,
Tmem147, Sdcbp, Usp5, Apln, Uqcrh, Mrfap1, Plcg1, Nedd8, Eef1g, LOC120102456, Calm2, Wbp1l, Bckdk, Pts, Glul, Copa, Folr1, Sh3bgr, Mrps35, Chchd3, Psmb3, Gtf2h5, Ldhal1, Ppp1r14c, Psmc1,
Rpl29, Smap2, Dync1i2, Hspa5, Ehd4, Tubb4b, Eef1b2, Timm13, Qki
